# Egln3 KO mouse GSE55693 sample 2320

Organism: Mus musculus
Source: Enrichr library Gene Perturbations from GEO
Set type: genes differentially expressed after knockdown, knockout, mutation or overexpression of the named gene
Resource: http://www.ncbi.nlm.nih.gov/geo/

Up-regulated or higher (290):
Aadacl2 Abhd16b Ackr5 Acp4 Adad2 Adamdec1 Adamts18 Adamts6 Adcy8 Adgrb3 Adgrl3 Adh4 Adrb1 Ano1 Arhgef16 Art3 Aste1 Atp6v0a4 B3gnt4 Begain Bend6 Bhmt2 Bpi Bpifa3 Brsk2
C10ORF120 C11ORF65 C11ORF87 C15ORF59 C17ORF105 C17ORF67 C18ORF42 C19ORF18 C1ORF110 C1ORF177 C1ql4 C2cd4c C2cd4d C8b C8ORF74 C9ORF152 Ca10 Cacna1b Camkv Cpb1 Carmil1 Caskin1 Catsper1 Ccdc3 Ccdc78
Ccdc85a Ccna1 Cd46 Cdc42ep5 Cdhr5 Cdk5rap1 Cdkl1 Ces4a Chga CHST6 Cldn16 Cldn19 Clec3a Cntnap3 Cntnap4 Col4a3 Cpxm2 Cpz Crygs Ctla4 Cx3cr1 Cxcl13 Cxcr1 Cyp11b1 Dcps
DEFB113 Dgat2l6 Dgkk Hrh2 Dkk2 Dkk4 Dmgdh Dmkn Dnajc5g Drd3 Dzip1l Edar Edn3 Egr3 Elavl3 Emx1 Epha10 Eps8l1 Esm1 Fam131c Fam78b Fbxo41 Fcamr Fcrl5 Fgf13
Fgf15 Fmo4 Foxb1 Foxm1 Foxr1 Foxr2 Fut1 Gap43 Gas2l2 Gata2 Gbf1 Gbx1 Glipr1l2 Glra4 Gp1ba Gp6 Gpat2 Gpc2 Gpr135 Gpr152 Gpr158 Gpr20 Gpr39 Grap2 Gsx2
H2ac21 H2bc26 Hmx1 Hmx3 Hnf4a Hormad1 Hoxb2 Hoxc12 Hs3st3a1 Hs3st3b1 Hsbp1l1 Hsd17b6 Hsf2bp Hspa12b Hspb3 Htr3a Htra4 Ifng Il13 Il17a Il17rb Il1f10 Il7 Iqch Isl2
Itgad Katnal2 Kcnj8 Kcnk1 Kctd7 Kctd8 Kif26b Kirrel2 Krt17 Lipg Llgl1 LOC100505841 Lpar3 Lrat Lrrc3 Lrrc4c Lrriq4 Lsamp Ly75 Mael Mal Mb Mc1r Mip Mos
Mpped2 Mtrf1l Musk Mxi1 Mybpc2 Mybphl Mylpf Mypn Ndp Neb Nek11 Neurog2 Nkpd1 Nmu Ooep Or10a2 OR1S1 Or2a12 Or2d3 Or4c12 OR4C13 Or4c3 Or4l1 Or52d1 OR56B4
Or5d16 OR8K5 Or9a2 P3h2 Padi6 Palm3 Pcdhga5 Pcdhgb1 Pdgfd Ggt1 Pip5k1b Pitx2 Pitx3 Pkd2l1 Pkhd1 Pla2g4d Plekhg1 Plg Pnpla1 Ppef1 Pspn Ptch2 Ptprn Rab9b Rcan2
Rims4 Cck Rnase1 Rph3a Rsph14 Rtl9 S100g Scel Sema5a Septin14 Serpina7 SERPINB4 Sfrp2 SI Six6 Slc10a2 Slc13a1 Slc13a5 Slc17a1 Slc22a15 Nat2 Slc43a1 Slc9a2 Slurp1 Sntg1
Sobp Spon2 Sspo St8sia2 Sult1c2 Syce1 Syt6 Tacstd2 Tas1r1 Tas2r142-ps5 Tbxa2r Tcp11x2 Tekt5 Tgfb1i1 Tinag Tlx1 Tm4sf19 Tmc2 Tmem130 Tmem204 Tmem52 Tmprss6 Tnmd Tprg1 Trex2
Trim66 Txndc2 Ugt2a1 Usp49 Vgll3 Vip Vmo1 Wdr88 Wee2 Wscd1 Wwc1 Xkr9 Zc3hav1l Zdhhc19 Zfp354b

Down-regulated or lower (310):
Abca12, Abca5, Acrv1, Adamts3, Adamtsl2, Adm2, Afap1l2, Aicda, Ak4, Ak5, Allc, Alpi, Amn, Ankrd53, Ano4, Ap1m2, Apof, Aqp1, Arg1, Arhgap5, Arid3c, Armcx1, Awat2, B4galnt4, Bahcc1,
Bean1, Bglap, Boll, Bpifb2, Bsx, C12ORF39, C12ORF50, C19ORF45, C1ORF94, C1ql3, C2ORF61, C2ORF74, C3ORF20, C3ORF62, C7ORF31, Ca12, Ca4, Calhm1, Cbln1, Ccn4, Cd177, Cd2, Cd200, Cdh22, Cep97,
Cimap1b, Cimap1c, CLCA4, Clnk, Col5a3, Col6a6, Coq4, Cpxcr1, Crabp1, Cttnbp2, Cxcl12, CYP2F1, CYP4F22, Dach1, Dhtkd1, Dlx5, Dnm3, Dpp4, Dtx1, Dysf, Efcab5, Efcab6, Elfn2, Ephb1, Esrp2,
Extl1, Fam151a, Fcrlb, Flrt2, Foxd1, Frem3, Frs3, Fut2, Gabrp, Garin4, Gipc2, Gipr, Gpr15, Gpr22, Gramd2a, Grik4, Grm8, Gsc, Gucy2f, Hc, Hectd2, Helt, Hfm1, Hhatl, Hoxa2,
Hoxb6, Hoxc13, Hoxc4, Hoxc9, Hpdl, Hsd3b2, Htr6, Htr7, Hyal3, Il18rap, Il1a, Il7r, Impg2, Insl5, Irag1, Irf1, Irf4, Itga3, Kank4, Kcna10, Kcnd2, Kcnk9, Kdelr3, KIAA1804, Klb,
Klhdc8a, Klhl13, Klhl14, Klk13, Krt18, Krt19, Krt24, Krt71, Krt78, Krtap9-1, Kynu, Lama1, Lmx1a, LOC100506944, LOC100507656, LOC101929327, LOC102723899, LOC102723903, Lrfn2, Lrp2bp, Lrrc55, MAGEA11, Magee2, Mamdc2, Mc4r,
Mgam, Mical2, Mlph, Mmp10, Moxd1, Mrgprd, Mrpl21, Muc6, Myh2, Myl7, Myrip, Neu3, Nherf4, Nkx2-4, Nkx2-5, Nlrp2, Nms, Npr3, Nr0b2, Ntmt2, Nudt11, Oca2, Ogn, Olr1, Or10k2,
Or10x1, Or2c1, OR4C45, Or4k2, Or51b6, Or51f2, Or52l1, Or52r1, Or56a3, Or5a1, Or5ar1, Or5as1, OR5M1, Or5m8, OR5P2, Or6a2, OR7E24, Otud7a, Pard3b, Pcdha4, Pcdhb11, Pcdhb16, Pcdhb7, Pdk4, Pgm5,
Pigb, Pitx1, Piwil1, Pklr, Plin1, Plxna4, Pmepa1, Pnma8b, Ppl, Ppp4r4, Prdm12, Rax, Prox2, Prrx1, Prtn3, PTPN20B, Rab30, Rasef, Rasgrp3, Rasl11a, Rassf6, Rnf207, Robo4, Rragb, SAA2-SAA4,
Saxo2, Schip1, Scn4b, Selenow, Serpinb2, Serpinb5, Serpini2, Sfrp4, Sgk2, Spp1, Sh2d5, Sh3gl3, Shisa2, Shisa9, Sidt1, Six1, Slain1, Slc15a1, Slc17a6, Slc22a2, Slc26a5, Slc2a10, Slc35f2, Slc38a5, Slit2,
Smarca1, Sncb, Spem1, Spink14, Spire2, Spock2, Sprr3, Spry3, Spry4, Srms, Stac2, Stoml3, Stx19, Sv2a, Syt13, Taf4b, TAS2R13, Tbx15, Tcf7l1, Tek, Tex28, Tfap2d, Tfcp2l1, Tgfb2, Tmem132a,
Tmem200c, Tmem35a, Tmem74, Tmigd1, Tmprss13, Tmprss2, Tnik, Tnn, Tpbg, Tpo, Trim54, Trim72, Ttc24, Tti2, Ttll9, Upk2, Uroc1, Vash2, Vat1l, Vit, Vmp1, Wdr17, Wdr19, Wnt3a, Wwtr1,
Xrra1, Yipf7, Zc3h12b, Zfp462, Zfp575, Zfp879, Zic2, Zmynd10, Zp2, Zswim5

Study: GSE55693
